CPC009 MCF7 24H-gatifloxacin-10.0
Homo sapiens, Enrichr library LINCS L1000 Chem Pert

Set type: genes differentially expressed after treatment with a drug or compound
Resource: https://clue.io/

Up-regulated or higher (108):
SLC29A1, RELB, TM9SF1, SPINK2, PRPF18, PRY, NRIP3, OR7E47P, KCNJ9, NR2F6, KLK2, NPEPL1, POU3F2, PTMA, ZXDB, ULK2, HAVCR1, NPHS1, KIAA0509, HUS1, KCNQ1DN, PSORS1C2, KHDRBS3, KCNS3, PRDM2,
ITGB3, ARHGEF10, DGUOK, DTNA, IQCH, ABCC5, IGF2BP2, FAM234B, INO80B, PRAF2, ZWINT, SERPINA6, PRAMEF12, PATJ, PPIA, REEP4, SIGLEC8, XK, ARHGAP19, KCNQ2, MPP3, ALG12, DPF2, GAL, EIF4E,
STUM, ZFAND5, RAD50, KIF3B, NRXN2, KRIT1, FOXM1, CDH3, CADM4, MEAK7, WFDC8, IFT122, PPFIBP2, CCKBR, NCKAP1, KAT7, ZXDC, ATP6V0A4, HR44, PPP6R1, MBNL1, NPM1, OGFRL1, PRPF40A, H2BC8,
NPRL3, NTS, SPICE1, IDH3A, INHBE, MDN1, PPP1CA, ERBB3, KIR2DL2, OPRPN, ADCK2, KCNJ3, PRLR, PSMD10, ERBIN, PYCR3, TBX10, ITPR1, ARHGAP22, ZWILCH, CLN8, NDUFS3, PIGF, NPAS2, HUNK,
TCF3, ENDOU, KERA, IL12A, PRAMEF11, EPS8, PLSCR2, IL11RA

Down-regulated or lower (89):
- ABCD1 (ATP binding cassette subfamily D member 1)
- ADAMTS9 (ADAM metallopeptidase with thrombospondin type 1 motif 9)
- ADRA1D (adrenoceptor alpha 1D)
- ADRB2 (adrenoceptor beta 2)
- ADSS2 (adenylosuccinate synthase 2)
- AKAP8 (A-kinase anchoring protein 8)
- ALMS1 (ALMS1 centrosome and basal body associated protein)
- AMELX (amelogenin X-linked)
- ANXA2 (annexin A2)
- AOX1 (aldehyde oxidase 1)
- AP1M2 (adaptor related protein complex 1 subunit mu 2)
- APBA1 (amyloid beta precursor protein binding family A member 1)
- APOC4 (apolipoprotein C4)
- ASB4 (ankyrin repeat and SOCS box containing 4)
- ASGR2 (asialoglycoprotein receptor 2)
- ATG9A (autophagy related 9A)
- BLK (BLK proto-oncogene, Src family tyrosine kinase)
- BMP2K (BMP2 inducible kinase)
- BMP7 (bone morphogenetic protein 7)
- BTC (betacellulin)
- CA12 (carbonic anhydrase 12)
- CADM4 (cell adhesion molecule 4)
- CASP2 (caspase 2)
- CAV1 (caveolin 1)
- CCHCR1 (coiled-coil alpha-helical rod protein 1)
- CD55 (CD55 molecule (Cromer blood group))
- CDK10 (cyclin dependent kinase 10)
- CDK2 (cyclin dependent kinase 2)
- CEBPE (CCAAT enhancer binding protein epsilon)
- CEP83 (centrosomal protein 83)
- COASY (Coenzyme A synthase)
- COBLL1 (cordon-bleu WH2 repeat protein like 1)
- COG7 (component of oligomeric golgi complex 7)
- CREB3L1 (cAMP responsive element binding protein 3 like 1)
- CSTF1 (cleavage stimulation factor subunit 1)
- CTAGE11P (CTAGE family member 11, pseudogene)
- CTNNA1 (catenin alpha 1)
- CUX1 (cut like homeobox 1)
- CYB561 (cytochrome b561)
- CYB5B (cytochrome b5 type B)
- DIAPH2-AS1 (DIAPH2 antisense RNA 1)
- DNAJC2 (DnaJ heat shock protein family (Hsp40) member C2)
- DNAJC9 (DnaJ heat shock protein family (Hsp40) member C9)
- DPT (dermatopontin)
- DPYD (dihydropyrimidine dehydrogenase)
- DRD1 (dopamine receptor D1)
- EBP (EBP cholestenol delta-isomerase)
- ECEL1 (endothelin converting enzyme like 1)
- EEF1D (eukaryotic translation elongation factor 1 delta)
- EXTL1 (exostosin like glycosyltransferase 1)
- FAM120A (family with sequence similarity 120 member A)
- FAM163A (family with sequence similarity 163 member A)
- FDPS (farnesyl diphosphate synthase)
- FLNA (filamin A)
- FLT1 (fms related receptor tyrosine kinase 1)
- FPGT (fucose-1-phosphate guanylyltransferase)
- FRZB (frizzled related protein)
- GP2 (glycoprotein 2)
- GRAMD1C (GRAM domain containing 1C)
- HADHB (hydroxyacyl-CoA dehydrogenase trifunctional multienzyme complex subunit beta)
- HEG1 (heart development protein with EGF like domains 1)
- HGFAC (HGF activator)
- HLF (HLF transcription factor, PAR bZIP family member)
- HLTF (helicase like transcription factor)
- HMG20B (high mobility group 20B)
- HNRNPH2 (heterogeneous nuclear ribonucleoprotein H2)
- HOXA10 (homeobox A10)
- ITGA8 (integrin subunit alpha 8)
- KLF3-AS1 (KLF3 antisense RNA 1)
- LINC00588 (long independently transcribed non-coding RNA 588)
- MEF2C (myocyte enhancer factor 2C)
- MNAT1 (MNAT1 component of CDK activating kinase)
- NALF2 (NALCN channel auxiliary factor 2)
- NCK2 (NCK adaptor protein 2)
- OXA1L (OXA1L mitochondrial inner membrane insertase)
- PANX1 (pannexin 1)
- PLEKHJ1 (pleckstrin homology domain containing J1)
- PRKACA (protein kinase cAMP-activated catalytic subunit alpha)
- QTMAN (queuosine-tRNA mannosyltransferase)
- RAB27A (RAB27A, member RAS oncogene family)
- RAB31 (RAB31, member RAS oncogene family)
- RAD9A (RAD9 checkpoint clamp component A)
- RALGDS (ral guanine nucleotide dissociation stimulator)
- RASGRF1 (Ras protein specific guanine nucleotide releasing factor 1)
- RBM15B (RNA binding motif protein 15B)
- STX1A (syntaxin 1A)
- TMEM230 (transmembrane protein 230)
- TSPAN6 (tetraspanin 6)
- ZNF148 (zinc finger protein 148)
